Organism: Homo sapiens
Source: Harmonizome dataset Tahoe Therapeutics Tahoe 100M Perturbation Atlas
Set type: drug perturbation
Association: gene-drug perturbation associations by differential expression of gene following drug perturbation
Measurement: gene expression by RNA-seq

Increased expression (100):
- HSP90AB1 (heat shock protein 90 alpha family class B member 1)
- AHNAK (AHNAK nucleoprotein)
- ACTG1 (actin gamma 1)
- COL3A1 (collagen type III alpha 1 chain)
- EEF2 (eukaryotic translation elongation factor 2)
- VIM (vimentin)
- POTEF (POTE ankyrin domain family member F)
- COL1A1 (collagen type I alpha 1 chain)
- ENO1 (enolase 1)
- RNF213 (ring finger protein 213)
- PLPP1 (phospholipid phosphatase 1)
- RPL23 (ribosomal protein L23)
- PABPC1 (poly(A) binding protein cytoplasmic 1)
- FN1 (fibronectin 1)
- HSP90AA1 (heat shock protein 90 alpha family class A member 1)
- CALR (calreticulin)
- PCBP2 (poly(rC) binding protein 2)
- HSPA5 (heat shock protein family A (Hsp70) member 5)
- PTMA (prothymosin alpha)
- FTL (ferritin light chain)
- NPM1 (nucleophosmin 1)
- UBC (ubiquitin C)
- DST (dystonin)
- ARL6IP1 (ARL6 interacting reticulophagy regulator 1)
- RPS3 (ribosomal protein S3)
- CANX (calnexin)
- KMT2E (lysine methyltransferase 2E (inactive))
- NAP1L1 (nucleosome assembly protein 1 like 1)
- P4HA1 (prolyl 4-hydroxylase subunit alpha 1)
- NCAM2 (neural cell adhesion molecule 2)
- RPS27A (ribosomal protein S27a)
- MYH9 (myosin heavy chain 9)
- LRRFIP1 (LRR binding FLII interacting protein 1)
- ITPR2 (inositol 1,4,5-trisphosphate receptor type 2)
- SPTBN1 (spectrin beta, non-erythrocytic 1)
- TMSB10 (thymosin beta 10)
- APP (amyloid beta precursor protein)
- DNAJC5 (DnaJ heat shock protein family (Hsp40) member C5)
- PRRC2C (proline rich coiled-coil 2C)
- UCHL1 (ubiquitin C-terminal hydrolase L1)
- ZNF292 (zinc finger protein 292)
- N4BP2L2 (NEDD4 binding protein 2 like 2)
- HNRNPA1 (heterogeneous nuclear ribonucleoprotein A1)
- NDRG1 (N-myc downstream regulated 1)
- MAP4 (microtubule associated protein 4)
- SET (SET nuclear proto-oncogene)
- CSDE1 (cold shock domain containing E1)
- MEIS2 (Meis homeobox 2)
- NFE2L1 (NFE2 like bZIP transcription factor 1)
- ANXA2 (annexin A2)
- PKM (pyruvate kinase M1/2)
- DYNC1H1 (dynein cytoplasmic 1 heavy chain 1)
- SPARC (secreted protein acidic and cysteine rich)
- ATP2B4 (ATPase plasma membrane Ca2+ transporting 4)
- CUX1 (cut like homeobox 1)
- CTNNA1 (catenin alpha 1)
- PARP14 (poly(ADP-ribose) polymerase family member 14)
- ARHGAP24 (Rho GTPase activating protein 24)
- SFTPA2 (surfactant protein A2)
- GOLGB1 (golgin B1)
- LDHA (lactate dehydrogenase A)
- HNRNPU (heterogeneous nuclear ribonucleoprotein U)
- EZR (ezrin)
- FTH1 (ferritin heavy chain 1)
- OGA (O-GlcNAcase)
- YLPM1 (YLP motif containing 1)
- SPTAN1 (spectrin alpha, non-erythrocytic 1)
- HSP90B1 (heat shock protein 90 beta family member 1)
- CALU (calumenin)
- WAC (WW domain containing adaptor with coiled-coil)
- KMT2C (lysine methyltransferase 2C)
- TXNRD1 (thioredoxin reductase 1)
- YWHAZ (tyrosine 3-monooxygenase/tryptophan 5-monooxygenase activation protein zeta)
- ASPH (aspartate beta-hydroxylase)
- PSD3 (pleckstrin and Sec7 domain containing 3)
- GRIK5 (glutamate ionotropic receptor kainate type subunit 5)
- MYL6 (myosin light chain 6)
- PPP1R15A (protein phosphatase 1 regulatory subunit 15A)
- LMO7 (LIM domain 7)
- P4HB (prolyl 4-hydroxylase subunit beta)
- MYO6 (myosin VI)
- MAP1B (microtubule associated protein 1B)
- MATR3 (matrin 3)
- MMP2 (matrix metallopeptidase 2)
- DLC1 (DLC1 Rho GTPase activating protein)
- EIF1 (eukaryotic translation initiation factor 1)
- IQGAP1 (IQ motif containing GTPase activating protein 1)
- COL4A1 (collagen type IV alpha 1 chain)
- PDZRN3 (PDZ domain containing ring finger 3)
- JUN (Jun proto-oncogene, AP-1 transcription factor subunit)
- TIMP3 (TIMP metallopeptidase inhibitor 3)
- ACTN4 (actinin alpha 4)
- TCF7L2 (transcription factor 7 like 2)
- SIK3 (SIK family kinase 3)
- ATRX (ATRX chromatin remodeler)
- MBNL2 (muscleblind like splicing regulator 2)
- MAP4K4 (mitogen-activated protein kinase kinase kinase kinase 4)
- EGLN3 (egl-9 family hypoxia inducible factor 3)
- IFI16 (interferon gamma inducible protein 16)
- EEF1A1 (eukaryotic translation elongation factor 1 alpha 1)

Decreased expression (100):
NRG1, IGF2, LSAMP, NALF1, DPH6, TLE4, TRIO, PLAT, EXT1, THSD4, GBE1, PTPRD, STC1, RPL38, KLHL13, PRKCA, DTNA, NPAS2, LIMCH1, GPC5, PTPRE, BICD1, RPTOR, TENT5A, ITPRID2,
EGR1, TRIB2, STXBP5, SLC6A6, KDM4C, GNG2, MAP3K1, ANKRD17, TEAD1, CDC27, LRFN5, RFX2, CAMK1D, CD55, AKAP12, COL4A6, SEC24D, ACBD6, TCF12, VCL, RPS24, TENM4, DNMBP, PRKRIP1, NREP,
PTPRM, CDH10, SSH1, MACF1, LINGO2, HMGA2, SCN9A, CFDP1, UNC5C, NF1, FNDC3B, ARHGAP9, ADAMTS1, TRPS1, FNDC3A, VMP1, LIMS1, BMERB1, SMYD3, KCTD16, DDX6, KIAA1217, GAPDH, IRF2BP2, SOS1,
MEF2A, EPAS1, HPCAL1, MBTD1, PHC2, FNBP1, CPED1, BCAS3, UBXN7, LRPPRC, PLEKHA5, TNFRSF10B, SUCO, RPL34, COL4A5, BTAF1, SLC2A3, FBXL20, TOMM20, CMSS1, SH3PXD2B, SH3RF1, COL18A1, TAS2R14, PRKCE

Set: Binimetinib_CHP-212
Binimetinib perturbation in CHP-212 cell line (Tahoe Therapeutics)
